# LJP005 HCC515 24H-erlotinib-10

Organism: Homo sapiens
Source: Enrichr library LINCS L1000 Chem Pert
Set type: genes differentially expressed after treatment with a drug or compound
Resource: https://clue.io/

Up-regulated or higher (73):
- PECAM1 (platelet and endothelial cell adhesion molecule 1)
- ATP6AP1 (ATPase H+ transporting accessory protein 1)
- CYP4B1 (cytochrome P450 family 4 subfamily B member 1)
- SULT1A1 (sulfotransferase family 1A member 1)
- MYLK (myosin light chain kinase)
- NFE2L1 (NFE2 like bZIP transcription factor 1)
- ABAT (4-aminobutyrate aminotransferase)
- DOCK9 (dedicator of cytokinesis 9)
- TTC39A (tetratricopeptide repeat domain 39A)
- S100A14 (S100 calcium binding protein A14)
- H2AC6 (H2A clustered histone 6)
- AARS1 (alanyl-tRNA synthetase 1)
- MTSS1 (MTSS I-BAR domain containing 1)
- HSP90B1 (heat shock protein 90 beta family member 1)
- GLUL (glutamate-ammonia ligase)
- DSTN (destrin, actin depolymerizing factor)
- TRIB3 (tribbles pseudokinase 3)
- NEAT1 (nuclear paraspeckle assembly transcript 1)
- PPL (periplakin)
- VDAC1 (voltage dependent anion channel 1)
- ASNS (asparagine synthetase (glutamine-hydrolyzing))
- UCP2 (uncoupling protein 2)
- CD163 (CD163 molecule)
- MUC1 (mucin 1, cell surface associated)
- DAB2 (DAB adaptor protein 2)
- NEBL (nebulette)
- EYA1 (EYA transcriptional coactivator and phosphatase 1)
- HMOX1 (heme oxygenase 1)
- MYCN (MYCN proto-oncogene, bHLH transcription factor)
- F13A1 (coagulation factor XIII A chain)
- TP53I3 (tumor protein p53 inducible protein 3)
- SCNN1A (sodium channel epithelial 1 subunit alpha)
- SEL1L3 (SEL1L family member 3)
- ASCL1 (achaete-scute family bHLH transcription factor 1)
- CLIC3 (CLIC family member 3)
- TSC22D3 (TSC22 domain family member 3)
- MAGED2 (MAGE family member D2)
- SNHG32 (small nucleolar RNA host gene 32)
- AUTS2 (activator of transcription and developmental regulator AUTS2)
- SLC2A10 (solute carrier family 2 member 10)
- AKR1C2 (aldo-keto reductase family 1 member C2)
- GAS6 (growth arrest specific 6)
- ABCC5 (ATP binding cassette subfamily C member 5)
- ADIRF (adipogenesis regulatory factor)
- TNS3 (tensin 3)
- SLC38A1 (solute carrier family 38 member 1)
- EPHX1 (epoxide hydrolase 1)
- TACSTD2 (tumor associated calcium signal transducer 2)
- APBB2 (amyloid beta precursor protein binding family B member 2)
- SLPI (secretory leukocyte peptidase inhibitor)
- COLEC12 (collectin subfamily member 12)
- CDH1 (cadherin 1)
- GPX3 (glutathione peroxidase 3)
- RGCC (regulator of cell cycle)
- RHOB (ras homolog family member B)
- AKR1C1 (aldo-keto reductase family 1 member C1)
- KAT6B (lysine acetyltransferase 6B)
- ASS1 (argininosuccinate synthase 1)
- VAT1 (vesicle amine transport 1)
- RGS5 (regulator of G protein signaling 5)
- PAM (peptidylglycine alpha-amidating monooxygenase)
- FHL1 (four and a half LIM domains 1)
- CRABP2 (cellular retinoic acid binding protein 2)
- PCK2 (phosphoenolpyruvate carboxykinase 2, mitochondrial)
- TPP1 (tripeptidyl peptidase 1)
- ADCY9 (adenylate cyclase 9)
- DACH1 (dachshund family transcription factor 1)
- SARS1 (seryl-tRNA synthetase 1)
- DDX17 (DEAD-box helicase 17)
- NUPR1 (nuclear protein 1, transcriptional regulator)
- MFAP5 (microfibril associated protein 5)
- FARP1 (FERM, ARH/RhoGEF and pleckstrin domain protein 1)
- CD24 (CD24 molecule)

Down-regulated or lower (77):
- AK4 (adenylate kinase 4)
- ANP32E (acidic nuclear phosphoprotein 32 family member E)
- APOBEC3A (apolipoprotein B mRNA editing enzyme catalytic subunit 3A)
- APOBEC3B (apolipoprotein B mRNA editing enzyme catalytic subunit 3B)
- ARPP19 (cAMP regulated phosphoprotein 19)
- ASF1B (anti-silencing function 1B histone chaperone)
- ATAD2 (ATPase family AAA domain containing 2)
- AURKA (aurora kinase A)
- BIRC5 (baculoviral IAP repeat containing 5)
- BUB1 (BUB1 mitotic checkpoint serine/threonine kinase)
- CCNA2 (cyclin A2)
- CDC25A (cell division cycle 25A)
- CDC45 (cell division cycle 45)
- CDC6 (cell division cycle 6)
- CDK1 (cyclin dependent kinase 1)
- CDKN2C (cyclin dependent kinase inhibitor 2C)
- CEP55 (centrosomal protein 55)
- CKS2 (CDC28 protein kinase regulatory subunit 2)
- CXCL13 (C-X-C motif chemokine ligand 13)
- CXCL8 (C-X-C motif chemokine ligand 8)
- DBF4 (DBF4-CDC7 kinase regulatory subunit)
- DTL (denticleless E3 ubiquitin protein ligase adapter)
- DUSP6 (dual specificity phosphatase 6)
- ECT2 (epithelial cell transforming 2)
- EMP3 (epithelial membrane protein 3 (MAM blood group))
- EZH2 (enhancer of zeste 2 polycomb repressive complex 2 subunit)
- FABP5 (fatty acid binding protein 5)
- FANCI (FA complementation group I)
- FEN1 (flap structure-specific endonuclease 1)
- FOSL1 (FOS like 1, AP-1 transcription factor subunit)
- GINS1 (GINS complex subunit 1)
- GINS2 (GINS complex subunit 2)
- H2AX (H2A.X variant histone)
- H3-3B (H3.3 histone B)
- IER3 (immediate early response 3)
- IFI16 (interferon gamma inducible protein 16)
- IGFBP3 (insulin like growth factor binding protein 3)
- ITM2A (integral membrane protein 2A)
- KIF14 (kinesin family member 14)
- MAD2L1 (mitotic arrest deficient 2 like 1)
- MCM10 (minichromosome maintenance 10 replication initiation factor)
- MCM2 (minichromosome maintenance complex component 2)
- MCM3 (minichromosome maintenance complex component 3)
- MCM4 (minichromosome maintenance complex component 4)
- MCM5 (minichromosome maintenance complex component 5)
- MELK (maternal embryonic leucine zipper kinase)
- NCAPG (non-SMC condensin I complex subunit G)
- NELL2 (neural EGFL like 2)
- PCLAF (PCNA clamp associated factor)
- PDE4B (phosphodiesterase 4B)
- PHLDA2 (pleckstrin homology like domain family A member 2)
- POLE2 (DNA polymerase epsilon 2, accessory subunit)
- PPARG (peroxisome proliferator activated receptor gamma)
- PRC1 (protein regulator of cytokinesis 1)
- PTGER4 (prostaglandin E receptor 4)
- RACGAP1 (Rac GTPase activating protein 1)
- RAD51AP1 (RAD51 associated protein 1)
- RANBP1 (RAN binding protein 1)
- RFC5 (replication factor C subunit 5)
- RRM2 (ribonucleotide reductase regulatory subunit M2)
- SHCBP1 (SHC binding and spindle associated 1)
- SLC16A1 (solute carrier family 16 member 1)
- SLC37A4 (solute carrier family 37 member 4)
- SPC25 (SPC25 component of NDC80 kinetochore complex)
- SPRY2 (sprouty RTK signaling antagonist 2)
- SUV39H1 (SUV39H1 histone lysine methyltransferase)
- TFRC (transferrin receptor)
- TLR4 (toll like receptor 4)
- TMEM158 (transmembrane protein 158)
- TNC (tenascin C)
- TOP2A (DNA topoisomerase II alpha)
- TRIP13 (thyroid hormone receptor interactor 13)
- TTK (TTK protein kinase)
- TYMS (thymidylate synthetase)
- VRK1 (VRK serine/threonine kinase 1)
- YKT6 (YKT6 vesicular SNARE protein)
- ZWINT (ZW10 interacting kinetochore protein)
